Organism: Homo sapiens
Source: Enrichr library LINCS L1000 Chem Pert
Set type: genes differentially expressed after treatment with a drug or compound
Resource: https://clue.io/

Up-regulated or higher (90):
KLRC3 MOB1A PTMA RRP8 NRP2 PIGH CAND1 KIR3DL1 LAMA1 P2RY14 DDX28 NPM1 BTBD3 NASP BTD NPAS2 SEC63 GRID2 ZNF132 PKLR LDAH GNPAT BZW1 LIG3 CDH10
NR2E3 ELOVL5 NRP1 LINC00472 ITPR1 DCAF8 PVR PRDM5 CILP AURKA GGA2 ADH5 NOX4 GHRHR HDC DYNC2LI1 CACNG4 ARHGEF4 PCM1 DTNB GDF10 ARHGAP22 NRXN2 CMAS SPAG7
CACNA1I PRUNE1 DNAH6 GPATCH1 ITCH ADCK2 TOX4 NR4A2 ABCC8 ATP2B1 NCK2 CPOX IPO9 SYTL2 IFT81 LAMA2 RBCK1 POP4 ANK1 TAF4 PTPRC ZNF10 CNOT7 DDX17 CAND2
TPSB2 IFT20 JAKMIP2 DIPK2B KIF22 RGS9 SMYD3 AMDHD2 FLJ42627 ALDH3A2 NFIB RBM15B CACNG5 P2RY2 NR3C1

Down-regulated or lower (126):
FABP6, SMC1A, SEC61A2, NUP210, GNAI2, NUP205, EIF3G, CDKN2A, BCAT1, AAGAB, MEIS3P1, FBXO11, ELAVL1, BAZ2A, BLCAP, CLSPN, ASB4, CTSD, PAFAH1B1, P2RY13, KPNB1, STC1, AURKA, GLP1R, FCAR,
ATXN7L1, CCNA2, CEP57, ASTE1, ARHGEF12, PLCB3, PPARD, ETHE1, MAP2K2, DBP, KCNJ14, NCR3, GPER1, NBR1, PAK4, ALDH4A1, NDUFAF5, RC3H2, APOBEC3A, ARB2A, ATF6, HNRNPH2, BAX, ETS2, CCDC144A,
APBA1, FCER1G, COMMD9, YJU2, CST8, PROS1, PLS1, OXCT1, ATP2A3, MOG, ACTL7B, ZNF451, FN1, FADS3, CDK12, ECEL1, ACSL5, KIF5C, ZNF862, SMNDC1, ATP2C1, LYRM1, SPTAN1, KCNJ13, DFFA,
AQP5, APEH, LLPH, ATP6V0A1, AGK, CPNE1, COPB2, B4GALT3, CNTLN, DDX3X, MTMR7, PCM1, STX16, DCTN5, ACSBG1, CTNNA1, BLK, ACTL8, GRM4, CDS2, DIMT1, LINC00574, AZI2, BABAM2, DHRS2,
ATG12, MTERF3, PIK3R3, CYP1A2, BEGAIN, DACT1, STK39, ADGRF5, PIGK, ACO2, CD164, RALB, FRS2, ARMH3, FADS2, BUB1, CD84, CSNK1G1, TRAPPC6A, GPR161, GYPA, ELP4, WIPI1, SMARCA4, KARS1,
MAPK9

Gene list: CPC014 VCAP 24H-BRD-K04923131-10.0
